Organism: Homo sapiens
Source: Harmonizome dataset Tahoe Therapeutics Tahoe 100M Perturbation Atlas
Set type: drug perturbation
Association: gene-drug perturbation associations by differential expression of gene following drug perturbation
Measurement: gene expression by RNA-seq

Increased expression (100):
- SERPINE1 (serpin family E member 1)
- CXCL8 (C-X-C motif chemokine ligand 8)
- PLOD2 (procollagen-lysine,2-oxoglutarate 5-dioxygenase 2)
- HSPA5 (heat shock protein family A (Hsp70) member 5)
- LDHA (lactate dehydrogenase A)
- COL6A3 (collagen type VI alpha 3 chain)
- IGFBP3 (insulin like growth factor binding protein 3)
- HSP90B1 (heat shock protein 90 beta family member 1)
- INHBA (inhibin subunit beta A)
- MT2A (metallothionein 2A)
- TRIO (trio Rho guanine nucleotide exchange factor)
- SLC39A14 (solute carrier family 39 member 14)
- MYH9 (myosin heavy chain 9)
- TPM4 (tropomyosin 4)
- CALR (calreticulin)
- FTH1 (ferritin heavy chain 1)
- CANX (calnexin)
- CALD1 (caldesmon 1)
- GBE1 (1,4-alpha-glucan branching enzyme 1)
- PABPC1 (poly(A) binding protein cytoplasmic 1)
- PDLIM5 (PDZ and LIM domain 5)
- FBN1 (fibrillin 1)
- SPOCK1 (SPARC (osteonectin), cwcv and kazal like domains proteoglycan 1)
- ERRFI1 (ERBB receptor feedback inhibitor 1)
- RPL3 (ribosomal protein L3)
- EXT1 (exostosin glycosyltransferase 1)
- DCBLD2 (discoidin, CUB and LCCL domain containing 2)
- APP (amyloid beta precursor protein)
- CALU (calumenin)
- DPYSL2 (dihydropyrimidinase like 2)
- RBMS3 (RNA binding motif single stranded interacting protein 3)
- ITGA5 (integrin subunit alpha 5)
- SAMD4A (sterile alpha motif domain containing 4A)
- STC1 (stanniocalcin 1)
- HSP90AB1 (heat shock protein 90 alpha family class B member 1)
- IL6 (interleukin 6)
- ADAMTS6 (ADAM metallopeptidase with thrombospondin type 1 motif 6)
- MANF (mesencephalic astrocyte derived neurotrophic factor)
- ANXA2 (annexin A2)
- HDAC9 (histone deacetylase 9)
- COL3A1 (collagen type III alpha 1 chain)
- ASAP1 (ArfGAP with SH3 domain, ankyrin repeat and PH domain 1)
- VCL (vinculin)
- HDLBP (high density lipoprotein binding protein)
- PLEC (plectin)
- PDIA6 (protein disulfide isomerase family A member 6)
- AHNAK (AHNAK nucleoprotein)
- FLNA (filamin A)
- LPP (LIM domain containing preferred translocation partner in lipoma)
- SP100 (SP100 nuclear body protein)
- MT1X (metallothionein 1X)
- ADAM12 (ADAM metallopeptidase domain 12)
- UBC (ubiquitin C)
- ASPH (aspartate beta-hydroxylase)
- MYO10 (myosin X)
- MYL12A (myosin light chain 12A)
- HYCC1 (hyccin PI4KA lipid kinase complex subunit 1)
- POSTN (periostin)
- RUNX1 (RUNX family transcription factor 1)
- RPS4X (ribosomal protein S4 X-linked)
- ST3GAL1 (ST3 beta-galactoside alpha-2,3-sialyltransferase 1)
- JUN (Jun proto-oncogene, AP-1 transcription factor subunit)
- ELL2 (elongation factor for RNA polymerase II 2)
- COTL1 (coactosin like F-actin binding protein 1)
- PRSS23 (serine protease 23)
- AKAP12 (A-kinase anchoring protein 12)
- MAP4K4 (mitogen-activated protein kinase kinase kinase kinase 4)
- CRIM1 (cysteine rich transmembrane BMP regulator 1)
- AXL (AXL receptor tyrosine kinase)
- NEDD4L (NEDD4 like E3 ubiquitin protein ligase)
- RASA2 (RAS p21 protein activator 2)
- ABL2 (ABL proto-oncogene 2, non-receptor tyrosine kinase)
- ACTN1 (actinin alpha 1)
- RABGEF1 (RAB guanine nucleotide exchange factor 1)
- PPP1R15A (protein phosphatase 1 regulatory subunit 15A)
- HSPA9 (heat shock protein family A (Hsp70) member 9)
- PDIA4 (protein disulfide isomerase family A member 4)
- UAP1 (UDP-N-acetylglucosamine pyrophosphorylase 1)
- GNB1 (G protein subunit beta 1)
- MSN (moesin)
- EEF2 (eukaryotic translation elongation factor 2)
- RND3 (Rho family GTPase 3)
- CDH13 (cadherin 13)
- FN1 (fibronectin 1)
- TOP1 (DNA topoisomerase I)
- ADAM9 (ADAM metallopeptidase domain 9)
- CTSB (cathepsin B)
- MICAL2 (microtubule associated monooxygenase, calponin and LIM domain containing 2)
- SERBP1 (SERPINE1 mRNA binding protein 1)
- COL4A1 (collagen type IV alpha 1 chain)
- PPP3CA (protein phosphatase 3 catalytic subunit alpha)
- HSPA8 (heat shock protein family A (Hsp70) member 8)
- MAP1B (microtubule associated protein 1B)
- ITGA2 (integrin subunit alpha 2)
- IFI6 (interferon alpha inducible protein 6)
- SIPA1L3 (signal induced proliferation associated 1 like 3)
- RAB7A (RAB7A, member RAS oncogene family)
- GBP1 (guanylate binding protein 1)
- NAMPT (nicotinamide phosphoribosyltransferase)
- TPM1 (tropomyosin 1)

Decreased expression (100):
- NDRG1 (N-myc downstream regulated 1)
- TIMP3 (TIMP metallopeptidase inhibitor 3)
- VIM (vimentin)
- NKAIN3 (sodium/potassium transporting ATPase interacting 3)
- TGFBI (transforming growth factor beta induced)
- COL1A1 (collagen type I alpha 1 chain)
- SPARC (secreted protein acidic and cysteine rich)
- PSD3 (pleckstrin and Sec7 domain containing 3)
- DPYD (dihydropyrimidine dehydrogenase)
- PDE4D (phosphodiesterase 4D)
- HMGA2 (high mobility group AT-hook 2)
- WWTR1 (WW domain containing transcription regulator 1)
- TUBB (tubulin beta class I)
- KCNMA1 (potassium calcium-activated channel subfamily M alpha 1)
- GAPDH (glyceraldehyde-3-phosphate dehydrogenase)
- SEMA5A (semaphorin 5A)
- MTSS1 (MTSS I-BAR domain containing 1)
- VCAN (versican)
- PTMA (prothymosin alpha)
- RPL37A (ribosomal protein L37a)
- TUBA1B (tubulin alpha 1b)
- ECE1 (endothelin converting enzyme 1)
- KMT2E (lysine methyltransferase 2E (inactive))
- CMIP (c-Maf inducing protein)
- CADM1 (cell adhesion molecule 1)
- TRPS1 (transcriptional repressor GATA binding 1)
- VPS13B (vacuolar protein sorting 13 homolog B)
- RPS2 (ribosomal protein S2)
- IL6ST (interleukin 6 cytokine family signal transducer)
- TAPBP (TAP binding protein)
- IER3 (immediate early response 3)
- ATF4 (activating transcription factor 4)
- CTNNA1 (catenin alpha 1)
- CD44 (CD44 molecule (IN blood group))
- ITPR1 (inositol 1,4,5-trisphosphate receptor type 1)
- MTDH (metadherin)
- PDE10A (phosphodiesterase 10A)
- RPS13 (ribosomal protein S13)
- CLTC (clathrin heavy chain)
- FNDC3B (fibronectin type III domain containing 3B)
- KMT2C (lysine methyltransferase 2C)
- SBF2 (SET binding factor 2)
- SCD (stearoyl-CoA desaturase)
- TUBB4B (tubulin beta 4B class IVb)
- ATXN1 (ataxin 1)
- ANKH (ANKH inorganic pyrophosphate transport regulator)
- HMGA1 (high mobility group AT-hook 1)
- ZBTB20 (zinc finger and BTB domain containing 20)
- OXR1 (oxidation resistance 1)
- MYADM (myeloid associated differentiation marker)
- RPS27A (ribosomal protein S27a)
- CNTN5 (contactin 5)
- LUC7L3 (LUC7 like 3 pre-mRNA splicing factor)
- CENPF (centromere protein F)
- SERPINE2 (serpin family E member 2)
- RB1CC1 (RB1 inducible coiled-coil 1)
- RPS3 (ribosomal protein S3)
- USP34 (ubiquitin specific peptidase 34)
- PRRC2C (proline rich coiled-coil 2C)
- TUBA1C (tubulin alpha 1c)
- AFF3 (ALF transcription elongation factor 3)
- RPS29 (ribosomal protein S29)
- RPL9 (ribosomal protein L9)
- TUBB6 (tubulin beta 6 class V)
- LRRFIP1 (LRR binding FLII interacting protein 1)
- CPQ (carboxypeptidase Q)
- SH3PXD2B (SH3 and PX domains 2B)
- LTBP1 (latent transforming growth factor beta binding protein 1)
- RDX (radixin)
- PDCD5 (programmed cell death 5)
- TTC3 (tetratricopeptide repeat domain 3)
- SUPT3H (SPT3 homolog, SAGA and STAGA complex component)
- CD109 (CD109 molecule)
- ANTXR2 (ANTXR cell adhesion molecule 2)
- UBXN4 (UBX domain protein 4)
- STC2 (stanniocalcin 2)
- LMNA (lamin A/C)
- PKM (pyruvate kinase M1/2)
- STAU2 (staufen double-stranded RNA binding protein 2)
- S100A6 (S100 calcium binding protein A6)
- RPL5 (ribosomal protein L5)
- RUNX2 (RUNX family transcription factor 2)
- UQCRB (ubiquinol-cytochrome c reductase binding protein)
- PTK2 (protein tyrosine kinase 2)
- ROCK1 (Rho associated coiled-coil containing protein kinase 1)
- S100A9 (S100 calcium binding protein A9)
- ANKRD28 (ankyrin repeat domain 28)
- SENP6 (SUMO specific peptidase 6)
- RPL31 (ribosomal protein L31)
- GGNBP2 (gametogenetin binding protein 2)
- HILPDA (hypoxia inducible lipid droplet associated)
- NFATC2 (nuclear factor of activated T cells 2)
- CUX1 (cut like homeobox 1)
- BRAF (B-Raf proto-oncogene, serine/threonine kinase)
- RBMS1 (RNA binding motif single stranded interacting protein 1)
- SETD5 (SET domain containing 5)
- SOCS5 (suppressor of cytokine signaling 5)
- EBF1 (EBF transcription factor 1)
- FBXL13 (F-box and leucine rich repeat protein 13)
- RPL35A (ribosomal protein L35a)

Gene set: vincristine_HS-578T
vincristine perturbation in HS-578T cell line (Tahoe Therapeutics)
